Pasireotide (acetate)_NCI-H1792
Homo sapiens, Harmonizome dataset Tahoe Therapeutics Tahoe 100M Perturbation Atlas

Pasireotide (acetate) perturbation in NCI-H1792 cell line (Tahoe Therapeutics)

Set type: drug perturbation
Association: gene-drug perturbation associations by differential expression of gene following drug perturbation
Measurement: gene expression by RNA-seq

Increased expression (100):
AKAP12, ITGA2, SDK1, GPRC5A, HMGA2, SERPINE1, MAGI2, NDRG1, APBB2, GBE1, VEGFA, ASPH, EFNA5, ANTXR2, DST, DOCK5, NAV2, APLP2, IFI44L, PLOD2, MAML3, MTSS1, GLCCI1, MACF1, NRP1,
AGAP1, ZNF638, HIVEP2, ITPR1, IMMP2L, MAP4K4, VEGFC, MEF2A, CAMK1D, GALNT18, EEF1A1, PRELID2, KTN1, ABTB2, STK38L, COL7A1, ARHGAP5, PTK2, SIK3, SFTPA2, FAM219A, SAMD9, PIAS2, CDH13, DAB2,
FAM13A, FLNB, SMAD3, GPAT3, PARP14, ANGPTL4, TIMP1, OS9, PITPNC1, PRSS3, MT2A, PARP8, ANO6, WLS, ADD3, LHFPL2, ZNRF1, SLC5A3, BHLHE40, PYGL, PMEPA1, AHNAK, AMPD3, HSP90AA1, CLMP,
FER, DCBLD2, LIMCH1, TPM3, PHF21A, IL1B, MYH9, CHD1L, RUNX1, IGF2BP2, ATXN1, ANXA10, SVIL, EDIL3, ESYT2, HELZ, SPTBN1, MAST4, PRG2, RPL3, DTNA, CEP250, PPFIBP1, GNGT1, PDGFA

Decreased expression (100):
CD44 VIM GAPDH CD55 CXCL8 HSPA5 NCOA7 OSMR TMSB10 LOX RPL35A HSP90B1 EIF1 RBM39 PTMA FTL RAB1A NAMPT MYC SEC31A PTGS2 SCD CSGALNACT1 HERC4 GOLGA4
KYNU VCL IER3 FNDC3B GPC6 TNNC1 LMAN1 EXT1 RPL31 EGR1 COL12A1 ANKRD28 IGFBP3 CALU HIF1A ABL2 COXFA4L3 VDAC1 TPT1 RABGEF1 MON2 IL1R1 ANKRD17 RPS25 ARIH1
KDM3A MORF4L2 RBMS3 RPLP1 FN1 VMP1 GFPT1 RPS24 HDLBP BLZF1 CYP1B1 ZBTB20 MAP3K5 GNB1 PAPPA SLC38A1 HM13 RPS29 USP34 ARF4 SBF2 NTN4 WDR45B VRK2 ARHGAP24
RPS13 LOC102724023 NLK COPB1 ETV6 NF1 RAP1B BTG1 DLG1 P4HB RAB5A BPTF ARF1 PID1 YME1L1 KPNB1 SEC24D CTNND1 ZSWIM6 TMEM263 GLIPR1 ERN1 ERO1A USP15 DNAJC1
